Canagliflozin (hemihydrate)_NCI-H1573
Homo sapiens, Harmonizome dataset Tahoe Therapeutics Tahoe 100M Perturbation Atlas

Canagliflozin (hemihydrate) perturbation in NCI-H1573 cell line (Tahoe Therapeutics)

Set type: drug perturbation
Association: gene-drug perturbation associations by differential expression of gene following drug perturbation
Measurement: gene expression by RNA-seq

Increased expression (100):
- FTH1 (ferritin heavy chain 1)
- GPRC5A (G protein-coupled receptor class C group 5 member A)
- NAMPT (nicotinamide phosphoribosyltransferase)
- PHLDA1 (pleckstrin homology like domain family A member 1)
- SLTM (SAFB like transcription modulator)
- SPAG9 (sperm associated antigen 9)
- MCL1 (MCL1 apoptosis regulator, BCL2 family member)
- AGO2 (argonaute RISC catalytic component 2)
- ERO1A (endoplasmic reticulum oxidoreductase 1 alpha)
- CYP24A1 (cytochrome P450 family 24 subfamily A member 1)
- NFKBIA (NFKB inhibitor alpha)
- ELL2 (elongation factor for RNA polymerase II 2)
- BIRC3 (baculoviral IAP repeat containing 3)
- SEMA3C (semaphorin 3C)
- CES1 (carboxylesterase 1)
- RUNX1 (RUNX family transcription factor 1)
- CCNL1 (cyclin L1)
- LRP1B (LDL receptor related protein 1B)
- RABGEF1 (RAB guanine nucleotide exchange factor 1)
- ARIH1 (ariadne RBR E3 ubiquitin protein ligase 1)
- ELF3 (E74 like ETS transcription factor 3)
- STAT1 (signal transducer and activator of transcription 1)
- PTGS2 (prostaglandin-endoperoxide synthase 2)
- VMP1 (vacuole membrane protein 1)
- NPC1 (NPC intracellular cholesterol transporter 1)
- EIF2AK2 (eukaryotic translation initiation factor 2 alpha kinase 2)
- NR3C1 (nuclear receptor subfamily 3 group C member 1)
- CPE (carboxypeptidase E)
- EGR1 (early growth response 1)
- ADAM9 (ADAM metallopeptidase domain 9)
- ZNF292 (zinc finger protein 292)
- RNASEH2A (ribonuclease H2 subunit A)
- FAM13A (family with sequence similarity 13 member A)
- ARL5B (ARF like GTPase 5B)
- HIVEP2 (HIVEP zinc finger 2)
- JMJD1C (jumonji domain containing 1C)
- NFKB1 (nuclear factor kappa B subunit 1)
- KDM2A (lysine demethylase 2A)
- DENND4A (DENN domain containing 4A)
- NSUN6 (NOP2/Sun RNA methyltransferase 6)
- SMAD3 (SMAD family member 3)
- ARRDC3 (arrestin domain containing 3)
- B2M (beta-2-microglobulin)
- UBE2D3 (ubiquitin conjugating enzyme E2 D3)
- MYO1B (myosin IB)
- DSCAM (DS cell adhesion molecule)
- GCLC (glutamate-cysteine ligase catalytic subunit)
- CDKN2A (cyclin dependent kinase inhibitor 2A)
- SOD2 (superoxide dismutase 2)
- RAB7A (RAB7A, member RAS oncogene family)
- CSNK1A1 (casein kinase 1 alpha 1)
- KMT2E (lysine methyltransferase 2E (inactive))
- KIAA1217 (KIAA1217)
- PITPNC1 (phosphatidylinositol transfer protein cytoplasmic 1)
- CSNK1E (casein kinase 1 epsilon)
- MAP2K1 (mitogen-activated protein kinase kinase 1)
- FRY (FRY microtubule binding protein)
- MCTP1 (multiple C2 and transmembrane domain containing 1)
- TMEM87A (transmembrane protein 87A)
- ANKRD12 (ankyrin repeat domain 12)
- CXCL8 (C-X-C motif chemokine ligand 8)
- HNRNPU (heterogeneous nuclear ribonucleoprotein U)
- REL (REL proto-oncogene, NF-kB subunit)
- FHIP1A (FHF complex subunit HOOK interacting protein 1A)
- ARGLU1 (arginine and glutamate rich 1)
- TMEM165 (transmembrane protein 165)
- YEATS2 (YEATS domain containing 2)
- TNFAIP8 (TNF alpha induced protein 8)
- RAP1B (RAP1B, member of RAS oncogene family)
- NFKBIZ (NFKB inhibitor zeta)
- MSN (moesin)
- SCD (stearoyl-CoA desaturase)
- SYAP1 (synapse associated protein 1)
- CCL20 (C-C motif chemokine ligand 20)
- GPHN (gephyrin)
- RTN4 (reticulon 4)
- VEZT (vezatin, adherens junctions transmembrane protein)
- TXNRD1 (thioredoxin reductase 1)
- RNF145 (ring finger protein 145)
- NFKB2 (nuclear factor kappa B subunit 2)
- GPATCH2L (G-patch domain containing 2 like)
- ATP13A3 (ATPase 13A3)
- GLS2 (glutaminase 2)
- HMGCS1 (3-hydroxy-3-methylglutaryl-CoA synthase 1)
- KTN1 (kinectin 1)
- TSC22D2 (TSC22 domain family member 2)
- LUC7L3 (LUC7 like 3 pre-mRNA splicing factor)
- FOSL1 (FOS like 1, AP-1 transcription factor subunit)
- KMT5B (lysine methyltransferase 5B)
- RBPJ (recombination signal binding protein for immunoglobulin kappa J region)
- PTEN (phosphatase and tensin homolog)
- EIF5 (eukaryotic translation initiation factor 5)
- STAT3 (signal transducer and activator of transcription 3)
- MYH9 (myosin heavy chain 9)
- TBK1 (TANK binding kinase 1)
- RICTOR (RPTOR independent companion of MTOR complex 2)
- PCBP2 (poly(rC) binding protein 2)
- ABTB2 (ankyrin repeat and BTB domain containing 2)
- CHD1 (chromodomain helicase DNA binding protein 1)
- SRSF5 (serine and arginine rich splicing factor 5)

Decreased expression (100):
EGFR ASPH HSP90B1 LMO7 HSPA5 THSD4 ACTG1 AHNAK TMSB10 PTPRM SCEL GAPDH PTMA HDLBP H1-0 ITGB1 CANX CAV1 MYL12A CD55 TPT1 LDHA SHANK2 INTS6 PATJ
MAML3 GM2A RIMS2 KRT18 LPP ANKHD1 AGR2 GFPT1 MYOF FLNB KRT7 TTC3 SEC31A NPAS2 S100A10 GOLGB1 ARCN1 ARHGAP32 RAPGEF2 PTK2 PDLIM5 PHLDB2 CAMTA1 RAB27B DSPP
DDX17 AP3B1 BRWD1 DSG2 EHBP1 AGAP1 RPS24 CUX1 GOLGA3 LRP12 UGGT2 IER3 BIRC6 CTBP2 AHNAK2 ZC3H11A EIF4G3 KDM3A RPL35A BRWD3 HM13 SEPTIN2 ARFGEF2 SEC24D NDRG1
SRGAP1 SPIRE1 AKAP12 TBC1D5 TNRC6B RPS27A MCU BZW1 FTL CAPN2 TRIO EIF1 DNAJC3 UBR5 ZKSCAN1 RPS3 DYRK1A UGDH GRAMD1B BRIP1 CCND1 N4BP2 S100P RPL37A PDIA6
